Organism: Homo sapiens
Source: Harmonizome dataset LINCS L1000 CMAP Signatures of Differentially Expressed Genes for Small Molecules
Set type: small molecule perturbation
Association: gene-small molecule associations by differential expression of gene following small molecule perturbation
Measurement: gene expression by L1000 assay

Increased expression (38):
1060P11.3, AAMDC, ADM, ALCAM, APLP2, ATP1B1, BASP1, BTBD3, CA2, CCL20, CD1E, CDA, CLIC5, COCH, CPM, CYTL1, DUSP4, EIF1AY, EIF5A, ETS2, FOXF1, GPX3, IGF2BP3, JAG1, KDM5D,
KLF4, LAMP3, MAFF, MAOA, PAK1, PDGFA, PELI1, PIEZO2, PLA1A, RMND5A, RPS6KA2, SH2B3, SYT1

Decreased expression (37):
- SMAD1 (SMAD family member 1)
- H2BC12 (H2B clustered histone 12)
- PDGFRL (platelet derived growth factor receptor like)
- TMEM185B (transmembrane protein 185B)
- TGFB3 (transforming growth factor beta 3)
- LYZ (lysozyme)
- RPL10 (ribosomal protein L10)
- CARMIL1 (capping protein regulator and myosin 1 linker 1)
- HAT1 (histone acetyltransferase 1)
- H2AC6 (H2A clustered histone 6)
- SCD (stearoyl-CoA desaturase)
- PRR15L (proline rich 15 like)
- MAN1C1 (mannosidase alpha class 1C member 1)
- MYC (MYC proto-oncogene, bHLH transcription factor)
- MT1X (metallothionein 1X)
- KIF20A (kinesin family member 20A)
- HSPA6 (heat shock protein family A (Hsp70) member 6)
- MGP (matrix Gla protein)
- IL17RB (interleukin 17 receptor B)
- CXCL5 (C-X-C motif chemokine ligand 5)
- HOOK2 (hook microtubule tethering protein 2)
- SRSF6 (serine and arginine rich splicing factor 6)
- CCNF (cyclin F)
- METRN (meteorin, glial cell differentiation regulator)
- HSPA8 (heat shock protein family A (Hsp70) member 8)
- GTPBP8 (GTP binding protein 8)
- DCK (deoxycytidine kinase)
- PTGES (prostaglandin E synthase)
- CALML5 (calmodulin like 5)
- POLG2 (DNA polymerase gamma 2, accessory subunit)
- STAT1 (signal transducer and activator of transcription 1)
- RSRP1 (arginine and serine rich protein 1)
- TLCD3A (TLC domain containing 3A)
- KIF14 (kinesin family member 14)
- PWP1 (PWP1 homolog, endonuclein)
- COG2 (component of oligomeric golgi complex 2)
- MT1F (metallothionein 1F)

Gene set: BRD-K38625260_-666_MCF7_6.0_h_10.0_um
